Organism: Mus musculus
Source: Enrichr library RummaGEO DrugPerturbations 2025
Set type: genes differentially expressed after treatment with a drug or compound
Resource: https://rummageo.com/

Up-regulated or higher (1194):
Pcsk7, Trak2, Hip1, Ldha, Fbxo22, Pdpk1, Aplp2, Tmem176a, Exoc6, Itpr1, Pid1, Actr1b, Zfp521, Tm7sf3, Slc40a1, Etnk1, Pmp22, Adarb1, Tsc2, Sec14l5, Rbms3, Ptn, Mrpl3, Nipal4, Chd7,
Atp1b1, Adamts1, Ppm1h, Lmo1, Sidt2, Pigt, Cpeb4, Tspan3, Enah, Abi2, Arl6ip5, Impact, Adpgk, Hycc2, Leo1, Tbx3, Skap2, Armc8, Wnt10a, Zswim6, Flywch2, Kit, Timm29, Evc, Col7a1,
Foxf2, Mrgbp, Mical3, Slc6a15, Rab27a, Glb1, Mff, Thyn1, Hs6st1, Usp46, Zfand3, Zfp326, Hexa, Oxct1, Ehhadh, Ttyh2, Arhgef3, Amotl1, Tnnt2, Itgb5, Copb2, Fermt2, Ercc5, Msrb1, Rasal2,
Coro2a, Atg4d, Gng7, Nuak1, Orai3, Hk2, Ddah1, Cbx2, Tnk1, Sh3pxd2a, Apln, Etfrf1, Tgfb3, Dpy19l1, Acp5, Snx19, Lemd3, Eps8, Zfp750, Sdr39u1, Sik3, Ptpn12, Cul5, Fndc3b, Kif15,
Topbp1, Epha4, Lyst, Kcnc3, Kri1, Bcam, Icam1, Ipo13, Rnf111, Sc5d, Bltp3a, Sccpdh, Oaf, Itpr2, Slc6a2, Edem3, Ppargc1b, Gpd1l, Itgav, Ano10, Fhl2, Scnn1g, Cables2, Dpy19l4, Rtf2,
Nelfcd, Rbp1, Kif26a, Mboat2, Rnf169, Zfyve9, Uhmk1, Lamb1, Igf2r, Grk5, Fzd6, Atl2, Midn, Tspan7, Atp10b, Khdrbs3, Map3k21, Endod1, Bex2, Mmp25, Sash3, Acat1, Elovl7, fh, Lifr,
Slc16a13, Qtrt1, Arhgef40, Uba5, Sh3bp4, Map2, Rai14, U2surp, Frk, Furin, Gpc4, Luc7l2, Ptk2b, Acad11, Gprc5b, Aldh4a1, Ank3, Rab3gap2, Idh3a, Taf4, Prkca, Smim3, Vdr, Rem2, Dixdc1,
Igfbp5, Sdc1, Cnst, Flrt2, Pik3r3, Bpifc, Lsm14b, Pafah1b2, Cgnl1, Gtf2h5, Adam12, Ogfod1, Arhgef15, Sult2b1, Mb21d2, Xpr1, Dera, Dido1, Dse, Ntng1, Cav1, Fzd9, Mdfi, Slc43a2, Kctd11,
R3hdm4, Pccb, Hmga2, Fhip1a, Zfp609, Bscl2, Ccn1, Smap1, Dnajc6, Gpr50, Zbtb38, Man2c1, Myo6, Hmgn3, Atp1a1, Fbxw7, Sub1, ZNF384, Prss22, Tes, Efnb2, Fam222a, Plekha1, Eogt, Tcf7,
Bdh1, Parp16, Mapk6, Hadhb, Lgr6, Unc13b, Prkar1a, Grhl3, Cand2, Nt5dc2, Tead1, Sltm, Ncapd3, Snrpe, Ttc7, Aqp5, Atg16l1, Zfp335, Rpe, Mfap3l, Klf5, Rap2a, Smg7, Yipf2, Efemp2,
Skil, Cavin2, Tmem40, Asap1, Aco2, Tmem259, Ccpg1, Ahr, Hibadh, Gls, Taok2, Ubr5, Ptchd4, Hectd2, Cant1, Serpine2, Capza2, Slc9a8, Ate1, Arl8b, Mmp14, Clock, Lpcat3, Dgkz, Rangrf,
Epn3, Cse1l, Pcyox1, Adgrg1, Myo5a, Fbxo11, Klhdc8a, Zfp706, Sort1, Slc12a4, Bivm, Tspyl2, Moxd1, Ak1, Snx14, Epha1, Vcan, Cldn3, Carm1, Cyp1b1, Dld, Trib2, Dock9, Card10, Dusp7,
Upk2, Rab22a, Mmd, Usp53, Asrgl1, Podxl, Eya2, Setd2, Plau, Il1r1, Mxd4, Rbms1, Mindy2, Nckipsd, Samd4, Ccdc88c, Rnf150, Fam168b, Rdh10, Slc67a2, Lrp4, Slc35h1, Abhd5, Atp2c1, Spp1,
Mreg, Pea15a, Bace1, Smtn, Glis3, Polr2e, Slc45a3, Spata2, Hyou1, Ireb2, Wdr26, Ube2f, Tipin, Mfsd2a, Prdx5, Sdhd, Clu, Plekha5, Sulf2, Fntb, Pcnp, Golph3, Camkk2, Qrich1, Med12l,
Arih1, Adamtsl5, Niban1, Phldb1, Rflnb, Tomm34, Arhgap24, Timp1, Pard6b, Ndfip2, Arrdc2, Clip2, Zfp451, Setd5, Slc38a1, Lox, Tfdp2, Skic8, Mrpl4, Fth1, Zfp641, Slc35g1, Vps26b, Tmem123, Mettl26,
Slit2, Hmg20a, Gmcl1, Rad54l2, Actr3b, Fuca2, Fam219b, Pyroxd1, Lmf1, Chrnb1, Ahcyl1, Yap1, Sh3rf3, Osbpl3, Sema3f, Itgb6, Dnajc22, Peak1, Tmem44, Itprid2, Tnfaip8l1, Tmem131l, Prlr, Laptm4b, Pak1ip1,
Rai2, Pgs1, Pstpip1, Sema5a, Nav2, Vps4b, Rnf149, Klhl18, Per2, Sema4a, Mmp2, Gpatch2, Pla2g7, Zpr1, Chfr, Nxph4, Slc39a4, Smurf2, Ppfia3, Appl2, Gphn, Il33, Fat2, Lmbrd2, Atf6b,
Atp5f1d, Tnrc18, Mims2, Casz1, CKMT1B, Tgm5, Synm, Lpar5, Lamc1, Pou2af3, Lin28b, Tmem41a, Mob4, Kctd12, Brox, Fgfr1op2, Nt5e, Zdhhc3, Rraga, Rnf214, Gprc5a, Trip4, Ptpre, Angel2, Slc20a1,
Snrk, Stau1, Lmtk3, Ttc7b, Kctd5, Asph, Tpm1, Alcam, Rhoq, Nuak2, Wdr48, Bzw1, Lgr5, Enpp5, Phldb2, Pcdh7, Abca7, Rc3h1, Camk2n2, Ankrd46, Runx2, Fkbp5, Dpp9, Slc4a7, Myl12b,
Cnn2, Tnrc6c, Zkscan7, Plekhh2, Ints14, Kank2, Adam15, Itga11, Cacna2d1, Lin7c, Plxnd1, Uqcrc1, Septin7, Nars2, Ext1, Mlxip, Trpv6, Ndufv2, Whrn, Glis1, Bok, Lrig1, Abca12, Sel1l3, Bicral,
Inhba, Pias1, Eml4, Panx3, Zbtb16, Il17ra, Slc25a13, Pde7a, Gid8, C1qtnf1, Ddx6, Ucn2, Slc4a4, Tmem150a, Brk1, Jmjd8, Csnk1g1, Dhx30, Chordc1, Slc17a5, Pglyrp1, Hbegf, Adgrl2, Ints13, Akap12,
Tmprss4, Cdon, Wdr12, Lad1, Dnajc21, Sec22c, Nop56, Sgk1, Bicc1, Sf3b1, Lrp6, Arl4c, Sys1, Cmas, Txndc16, Slc29a4, Nbeal2, Dnm2, KIAA1143, Ereg, Gclc, Palmd, Rbm28, Lmbr1, Foxa1,
Prom1, Osbpl2, Exoc1, Cpne8, Phf20l1, Aagab, Slc39a13, Nptn, Acadm, Braf, Sesn3, Jmy, Efna3, Epb41, Mycbp, ZNF317, Wdr45b, Fbxo28, Ncoa3, Ldlrad4, Rnf181, Bcl9l, Tmem64, Pkp1, Tm4sf1,
Col18a1, Elovl4, Ormdl1, Trim44, Stt3a, Golga4, Atp8b1, Cstf1, Nkain4, C2cd5, Cdc50a, Atp6v1c2, Uaca, Zfpm2, Pja2, Ctsd, Tmf1, Hnrnpll, Orm1, Qpctl, Mrpl33, Nptxr, Wdr18, Mmp15, Chchd10,
Acad8, Epb41l2, Pop1, Tmem268, Plxdc1, Dock8, Selenom, Fads3, Sfrp1, Tmtc4, Slc16a2, Ezr, Mlh1, Pi15, Nceh1, Stk25, Foxq1, Map4, Ror1, Nprl2, Ncmap, Syncrip, Retreg1, Immt, Mmgt1,
Atp2b4, Map3k12, Metrnl, Ubp1, Sox13, Ccdc93, Cdk18, Slco2a1, Arcn1, Paip2b, Cav2, Zmynd8, Ubl5, Zbtb18, Hacd2, Snrpn, Nedd4, Mtdh, Nfkb1, Ltbp3, Slc25a38, Glt1d1, Ctsw, Dsg3, Fastkd2,
Gys1, Dact2, Tcp11l1, Med13l, H1f2, Fam3c, Tspan17, Cdhr1, Ltbp1, Apcdd1, Ube4a, Frmd5, Ehbp1l1, Prss23, Itln1, Ptpn9, Tjp3, Ppp3cb, Il17re, Rab11a, Stk4, Fzd3, Sacm1l, Sipa1l1, Slc44a2,
Wdr70, Amotl2, Gas6, Lrrfip1, Serpine1, Dok7, Fam167a, Npat, Camk2n1, Ap1m2, Gramd2a, Stk16, Ndufs1, Adamts9, Dennd4a, Wdr1, Mab21l4, Mcc, Sostdc1, Dnaja4, Epas1, Hlf, Mpzl3, Porcn, Ifnlr1, Adam10,
Errfi1, Lpgat1, Rpsa, Tpst2, Prkaa1, Tead3, Nop58, Alkbh8, Fuom, Ina, Stac2, Ivd, Ctdspl, Pon2, Ptprs, Uba3, Trim24, Adamts8, Egr4, Tbc1d30, Cnksr3, Mn1, Rps6ka2, Rhou, Tsc22d1,
Ankrd1, Anxa1, Fzd4, Wfdc2, Prom2, Foxo1, Nkd2, Cox5a, Dysf, Sh2d4a, Ddhd1, Itprid1, Slc30a9, Gigyf2, Atp8a1, Tmed5, Bcl11b, Dpp8, Herpud2, Septin2, Smad7, Ip6k2, Zwilch, Pcsk6, Adipor2,
Col12a1, Oxr1, Pcyox1l, Mre11a, Ppfibp1, Yod1, Acox2, Polr2m, Pttg1ip, Fut9, Arhgap32, Arhgap42, Clasp2, Qsox1, Map2k5, Mia3, Timp3, Abhd14b, Farsb, Srpra, Mtap, Mtmr2, Dcun1d5, Gldc, Suclg2,
Ccnd2, Septin11, Rpusd4, Nectin1, Sema4f, Chd9, Ephb1, Rps6kl1, Ranbp6, Mxd1, Rhobtb3, Pdcd6ip, Plcl1, Ywhab, Slc35a3, Pdgfb, Elovl5, Dclk1, Vwa7, Pdgfc, Bcl2, Ttpal, Cdc42bpa, Capn2, Sntb1,
Igf2bp2, Nav1, Aff2, Gchfr, Adgrl3, Senp6, Rab6b, Pfn2, Cyth1, Arfgef1, Cops8, Il23a, Psd3, Necap1, Ramp1, Vegfc, Gdpd2, Cdc73, Gja1, Ncoa5, Ift54, Sik2, Igsf9b, Mme, Ca12,
Trp53inp2, Atp6v1b1, Gcnt4, Me3, Stard5, Kif5b, Hs6st2, Dck, Ggt6, Rerg, D5Ertd579e, Ank, Tgfbr2, Sbno2, Nqo1, Rnf43, Lrpprc, Dock6, Aacs, Zw10, Slpi, Spast, Thap12, Fxyd5, Rab3gap1,
Pdlim5, Itgb8, Aqp9, Fut8, Ampd3, Dmxl2, Plppr2, Dync1li1, Tmem218, Tmem176b, Neurl1a, Ece1, Glce, Otud7b, Pkm, Vav3, Nedd9, Rhog, Plcd1, Tpp1, Tle6, Dcun1d4, Igsf8, Tlr5, Stap2,
Klhl20, Cwc15, Zswim1, Ube2v1, Nipa2, Dgkd, Spint1, Ncstn, Xylt1, Sema3c, Hyal2, Tnfrsf21, Gpr161, Fgfr2, Ets1, Mmp7, Phf19, Snx17, Btg2, Ap1s2, Actr3, Ralgps2, Cntfr, Blacat1, Marveld1,
Snai1, Emp3, Cwh43, Bbs9, Clcn5, Nrp1, Krt17, Taf2, Arvcf, Bpgm, Srgap2, Myo1d, Tmod3, Ephb2, Mto1, Maml3, Glrx, Pmepa1, Bhlhe41, Ube2q2, Prkg2, Mafb, Stt3b, Phf3, Apbb2,
Cadm1, Esyt3, Atxn1, Gli1, Megf10, Il13ra1, Dap, Limch1, Cry1, Ahcyl2, Ctsb, Areg, Igsf9, Msn, Nfatc2, Chst7, Phlpp1, Mks1, Ckb, Iars2, Ctsz, Isca1, Traip, Ptprf, Pfdn4,
Fam234b, Sptbn2, Card6, Ptpn1, Stk11, Cbl, Dhx57, Wipi1, Smim10l1, Cd2ap, Pigm, Sod3, Pick1, Prkar2a, Svil, Ndfip1, Layn, Fyn, Strip1, Top2b, Stx16, Col4a6, Fam199x, Tmem115, Fbln5,
Mylk, Epb41l5, Trpm6, Rhoj, Cda, Anxa3, Myzap, Gsto1, Exog, Coa5, Spred1, Marchf6, Ly6d, Ufc1, Mcts1, Dars1, Frmd4a, Mpp7, Mink1, Cald1, Stard8, Cp, Pdxk, Ibtk, Tmem141,
Klf13, Osmr, Tcf12, Klk10, Ergic2, Kansl1l, Medag, Chd3, Hacd3, Pbrm1, Trak1, Slc44a1, Ctsh, Ddx27, Col9a3, Scap, Tmem33, Vgll4, Ppp4r2, Acsf2, Nipal2, Gpsm1, Srprb, Btbd10, Mapk14,
Mpzl1, Tbc1d2, Alg10, Hoxa10, Tfcp2l1, Kazald1, Ei24, Scara5, Chst12, Glyr1, Ythdf1, Rae1, Nck1, Slc22a23, Vps52, Pgap1, Nek7, Dlg4, Adamts15, Uck2, Ptpru, Aak1, Axin2, Alas1, Sgcb,
Cep57, Srpk1, Rbm38, Arhgap31, St3gal4, Trim2, Magt1, Adgrb1, Msrb3, Prune2, Rcn2, Apmap, Pip5k1b, Man2a1, Fermt1, Arhgap44, Zbtb47, Rasa1, Fam117b, Snx9, Bzw2, Mgat5, Efna5, Pex19, Smad6,
Nol11, Slc6a6, Spc24, Cdc25a, Ptp4a1, Cdk14, Fjx1, Golt1b, Bcl7a, Actn1, Srgap1, Plcg2, Ttc39a, Ppib, Morf4l1, Ppip5k2, S100a8, Dis3l, Trim29, Tiam2, Ell2, Ncoa1, Flt1, Deptor, Tspan9,
Tmem154, Ccdc6, Ptger4, Optn, Srsf6, St14, Bnip2, Peds1, Pcolce2, Golm2, Abca2, Adcy8, Kpna4, Nkapd1, Shroom3, Sdc3, Ptpn4, Cdv3, Clip4, Gjb2, Fam107a, Gpx4, Bmpr2, Kitl, Tjp1,
Phf8, Rcor2, Mical2, Rdx, Atg4b, Ccn2, Il4ra, Sod2, Abtb3, Myo10, Ppargc1a, Cracr2b, Spats2l, Etfa, Stxbp6, Adamtsl3, Shtn1, Adgrl1, Kcnj15, Cnnm4, Plxnb1, Arfgef2, Cops5, Arid5a, Cerk,
Plcb4, Ntn4, Kcnk5, Krt6a, Prickle1, Ttll10, Trio, Pdrg1, Gch1, Runx3, Mars2, C1qtnf12, Cited2, Tm7sf2, Ilf2, Ivns1abp, Pigq, Pik3cb, Atrip, Nrp2, Pfkfb4, Rhbdl3, Pik3r1, Akna, Tia1,
Ppp2r1b, Tmem205, Stk38l, Bcl6, Ppm1m, Far1, Wnt7b, Ass1, Zfp664, Elk3, Sh3bgrl2, Sh3pxd2b, Kif26b, Serinc2, Atp6v1a, Rnf11, Fosl2, Ptms

Down-regulated or lower (927):
Aarsd1, Abcb6, Abcg2, Abhd2, Abhd8, Ace2, Acsl5, Actl6a, Adam33, Adamts3, Adamts6, Adamtsl4, Adar, Adcy7, Adgra3, Adgrg2, Adrb1, Afap1l1, Afg2a, Agpat4, Agtrap, Aida, Aifm2, Aimp1, Ak3,
Akip1, Aldh2, Alg5, Alkbh2, Alkbh4, Alkbh5, Mak, Alx1, Amer1, Ankfy1, Ankmy2, Ankrd50, Ano1, Ano6, Ano8, Ap4m1, Apbb1, Apobec1, APOBEC3H, Apol6, Arhgap10, Arhgap29, Arhgef16, Arhgef17, Arhgef18,
Arhgef4, Arhgef9, Arl6, Arln, Armc2, Armcx1, Armcx2, Armcx3, Armcx6, Dok1, Asah2, Asb13, Ash2l, Aspscr1, Atf3, Atf7ip2, Atp2b1, Atp6v0a1, Atp6v0a4, Atp6v1d, Rad54l, Aurkaip1, B2m, B3gnt3, B4galt4,
Bak1, Batf2, Bcap31, Bcat1, Bche, Bckdk, Bcl9, Bend4, Bex3, Bicdl2, Bin3, Blmh, Bmi1, Brca1, Brip1, Bspry, Bst1, Bst2, Btbd3, Btf3, Cadps2, Caml, Camsap3, Capn1, Carmil1,
Cask, Caskin2, Casp7, Casq2, Cavin1, Cavin3, Cbx1, Ccdc127, Ccdc194, Ccdc34, Ccdc57, Ccdc68, Ccng2, Ccnq, Cd200, Cd274, Cdc42bpg, Cdc50b, Cdh15, Cdh3, Cdk19, Cdk2, Cdk4, Cdkn2aip, Cds1,
Cdyl2, Celf2, Celsr2, Cenpv, Cfap184, Cfap20, Cfap20dc, Cggbp1, Chchd6, Chek2, Chl1, Chmp4c, Chpt1, Chst14, Chst3, Cibar1, Ciita, Ckap4, Cks2, Clca2, Cldn1, Cldn4, Cldn7, Clint1, Clmn,
Cln6, Cmip, Cmklr1, Cnot8, Cnpy2, Coasy, Col11a1, Col4a1, Col4a2, Col5a2, Col9a1, Colec12, Cope, Copz2, Coq6, Coq8b, Cotl1, Cpap, Cpq, Crabp2, Creb3, Crem, Crip1, Crip2, Crispld2,
Crlf1, Csrp1, Ctc1, Ctdsp2, Ctss, Cttnbp2nl, Ctxn1, Cul7, Cwc27, Cx3cl1, Cxcl16, Cyb561, Cyld, Cyp4v3, Dab2, Dag1, Dazap2, Dbnl, Dcaf15, Dcaf4, Dcp2, Dctd, Dctn3, Ddx24, Decr1,
Dennd2d, Dexi, Dgka, Dgkk, Dhdds, Dhps, Dhrs7, Dhrs9, Dmd, Dnaaf3, Dnai4, Dnase2a, Dnmbp, Dnpep, Dpysl3, Dram1, Dtna, Dtx3l, Duox1, Duoxa1, Dusp10, Dusp18, Dync1li2, Dync2h1, Dync2i2,
Dync2li1, Dynll2, E2f3, Ebna1bp2, Ech1, Eda, Eef1g, Eef2, Eef2k, Efhc1, Efna2, Egln1, Lbp, Eid2, Eif2ak2, Eif2s1, Eif4b, Eif4e3, Eif4enif1, Eif4h, Elf5, Emc4, Emc7, Emp2, Enkd1,
Enox1, Eomes, Epb41l3, Epdr1, Ephx1, Epop, Erap1, Eri1, Erlin1, Erlin2, Ero1b, Esyt1, Etv5, Exoc3l4, Exoc7, Fadd, Fam110b, Fam111a, Fam114a1, Fam171a1, Fam20c, Fam219a, Fam32a, Fanca, Fars2,
Faxc, Fblim1, Fbxo17, Fbxo32, Fbxo36, Fbxo39, Fbxo5, Fbxo7, Fbxw9, Fcf1, Fdps, Fgfrl1, Fhad1, Fhdc1, Flot2, Foxc2, Foxj1, Foxj3, Gaa, Gabrq, Gal3st1, Gale, Galk2, Galnt18, Ganc,
Garnl3, Gas1, Gata3, Gatm, Gca, Gemin5, Gid4, Gins4, Gipc2, Gmnn, Gna15, Gnao1, Gnaz, Gpbp1, Gpr137b, Gpr15lg, Gprasp3, Grb14, Grn, Gsn, Gtf2e2, Guk1, Gulp1, H2az2, Hacd1,
Hadh, Haus8, Helb, Herc6, Hic2, Hk1, HLA-DMA, HLA-DMB, HLA-DQA1, Homer2, Homer3, Hopx, Hoxa7, Hoxb13, Hrct1, Hs1bp3, Hsd17b11, Hspa2, Hus1, Id1, Id2, Idh2, Idnk, IFI27L2, Ifi35,
Ifih1, Ifit2, Ifrd1, Ift172, Igbp1, Igf2bp1, Igfbp7, Ikbkb, Ikbkg, Ikzf2, Il15, Il15ra, Il17b, Il18bp, Il18r1, Ing2, Iqce, Iqcg, Irak2, Irf1, Irf2, Irf8, Irf9, Irgq, Isg20,
Itga8, Itpk1, Ivl, Jak2, Jarid2, Jmjd6, Kank4, Kars1, Katna1, Katnb1, Kcnk2, Kcnn4, Kctd1, Kctd17, Kdm1a, KIAA0930, Kif18a, Kif24, Kif27, Kif3c, Klf12, Klf8, Klhl13, Klhl22, Klhl23,
Krt19, Krt5, Kxd1, Lancl3, Lap3, Laptm4a, Large1, Larp1, Lgals7, Lgals8, Lgals9, Liat1, Lig3, Lmo4, Lonp2, Loxl3, Loxl4, Lpar2, Lpcat1, Lrfn1, Lrp11, Lrrc75a, Lrriq1, Lrwd1, Ltbp4,
Ltk, Ly75, Lyn, Lzts2, M1ap, Maco1, Macroh2a2, Maff, Mafk, Maged2, Mamdc2, Mamld1, Maob, Map3k1, Map3k15, Map6, Mapk8ip1, Mapt, Mark1, Mast3, Matn4, Mbtps1, Mcf2l, Mcm10, Mcm8,
Med1, Med24, Med28, Mei4, Mest, Mex3a, Mfge8, Mfsd1, Mfsd11, Mgam, Miip, Mindy4, Misp, Mlf1, Mlkl, Mnmip1, Mocos, Mok, Mov10, Mppe1, Mpst, Mrpl17, Mrpl32, Mrpl38, Mrpl47,
Mrps6, Mms19, Msantd3, Msl1, Msrb2, Msx1, Msx2, Mta1, Mtcl2, Mtmr9, Mtnap1, Mtnr1b, Mtss2, Mtus1, Mvb12a, Mvp, Myadm, Mycl, Myd88, Myg1, Myl6b, Myo1b, Nmi, N4bp1, Naa35,
Nab2, Naca, Naf1, Nampt, Napa, Nav3, Naxd, Ndufs4, Neil3, Nek1, Nemp1, Nfyc, Ngf, Nherf1, Nicn1, Nkx3-1, Nlrc5, Nme5, Noazfp, Nob1, Nol4l, Nop10, Notch1, Nox4, Npdc1,
Cnp, Nr1d1, Nr1h2, Nr2f1, Nrg1, Nrk, Nsa2, Nsd1, Ntrk2, Nub1, Nubp1, Nudt19, Nudt2, Numb, Oas3, Obsl1, Id3, Osbpl1a, Oscp1, Otx1, Oxsm, Oxtr, P3h2, Padi2, Padi4,
Palm, Papln, Parp10, Parp11, Parp12, Parp14, Parp4, Parp9, Patz1, Pax8, Pcdhgc3, Pdgfrl, Pdlim1, Pdpn, Pelo, Pes1, Pex5l, Pfkp, Pgap3, Pgap4, Pgm1, Pgpep1, Phf20, Picalm, Pigh,
Pigq, Pigr, Pip4k2c, Pip4p1, Pak1, Pkn1, Pkn2, Pkn3, Plaa, Plaat3, Plac8, Plcb3, Plek2, Plekha2, Plekhg6, Plekhh1, Plgrkt, Plxdc2, Pmaip1, Pnp, Pogk, Pole2, Ppa1, Ppfia1, Ppfibp2, Ppia,
Ppic, Ppp1r26, Prelid2, Prkar2b, Prkd2, Prm1, Prnp, Prune1, Prxl2a, Psd4, Psma2, Psma5, Psma6, Psmb10, Psmb2, Psmb4, Psmb6, Psmb8, Psmb9, Psmc6, Psmd10, Psmd3, Psmd7, Psme1, Psme2,
Psme3ip1, Psmg4, Ptcd2, Tep1, Ptges, Ptgr1, Ptp4a3, Pxdc1, Pxdn, Pym1, Qng1, Qpct, Rab19, Rab5c, Rabepk, Rack1, Rad50, Rad9a, Ralgds, Rarg, Rasef, Rasl11b, Rbck1, Rbl2, Rbm43,
Rcn1, Rcbtb2, Rfc2, Rgl3, Rhebl1, Rhoc, Rhpn2, Rigi, Rin1, Ripk1, Rmdn3, Rnase4, Rnaseh2a, Rnf125, Rnf130, Rnf135, Zfp36, Rnf146, Rnf152, Rnf157, Rnf19b, Rnf213, Rnf31, Rpl17, Rpl18a,
Rpl19, Rpl22, Rpl23, Rpl23a, Rpl26, Rpl6, Rpl7a, Rps15a, Rps20, Rps26, Rps27a, Rps3a1, Rps4x, Rragb, Rragd, Rtcb, Rtn1, Rundc3b, S100a3, Saal1, Sack1f, Sack1g, Samd14, Samd9l, Samhd1,
Scmh1, Scpep1, Sdk2, Sec24d, Secisbp2l, Septin10, Septin3, SERF1B, SERHL2, Serinc3, Serinc5, Serpinb10, Serpinh1, Setbp1, Sgcd, Sgpl1, Shfl, Shkbp1, Shmt1, Shroom1, Siglec1, Six1, Slain1, Slc12a7, Slc16a3,
Slc18b1, Slc25a15, Slc25a39, Slc26a1, Slc26a2, Slc27a3, Slc2a1, Slc2a6, Slc35d2, Slc40a1, Slc44a3, Slc4a11, Slc52a3, Slc5a8, Slu7, Smarca1, Smim10l2a, Smpd1, Smurf1, Snai2, Snapc2, Snx10, Socs1, Sorbs1, Sox11,
Sox12, Sox15, Sox5, Sp100, Spag6, Spata6, Spink5, Spire2, Spns1, Sppl2a, Spry4, Sqstm1, Srbd1, Srgap3, Srp68, Srrm4, Ssrp1, St6galnac2, Stard3, Stat1, Stat2, Stat3, Stat5a, Stat5b, Steep1,
Ston2, Stx2, Stxbp1, Stxbp2, Surf1, Surf4, Sv2b, Syngr1, Synpo, Tap1, Tap2, Tapbp, Tapbpl, Tax1bp1, Tbc1d16, Tbc1d22a, Tbc1d9b, Tbk1, Tbl2, Tbrg1, Tceal8, Tceal9, Tcf25, Tcf7l1, Tcf7l2,
Tdrd7, Tdrkh, Tecpr2, Tent4a, Tert, Tfap2b, Tgm2, Thbd, Thra, Tinagl1, Tle4, Tlr3, Tlr6, Tm9sf1, Tma16, Tmbim4, Tmc4, Tmco4, Tmeff1, Tmem106a, Tmem138, Tmem144, Tmem156, Tmem161b, Tmem164,
Tmem184a, Tmem192, Tmem229b, Tmem231, Tmem266, Tmem51, Tmem94, Tmem98, Tmub2, Tnfaip3, Tnfrsf11a, Tnfrsf1b, Tnni3, Toe1, Top3a, Tor1aip1, TP63, Tpd52l2, Tpm2, Tpm3, Traf4, Trafd1, Trim21, Trim25, Trim26,
Trim35, Trim47, Trim56, Trim6, Triobp, Trip6, Trp53, Trp53i11, Trpv4, Tshz2, Tspan6, Tspo, Ttc21b, Ttll6, Tubb2a, Tubb3, Tut7, Uba7, Ubald2, Ubd, Ube2l6, Ube2o, Ubqln2, Ugcg, Unc13d,
Unc93b1, Upb1, Upf3a, Uqcrfs1, Usf1, Usp25, Ust, Utp14a, Utp4, Vac14, Vegfd, Vezf1, Vps26a, Vps41, Vps8, Vsir, Vsnl1, Wasf2, Wbp2, Wdr31, Wdr47, Wdr55, Wdr74, Wdtc1, Wnk2,
Wnt5b, Wrn, Wtip, Xab2, Xaf1, Xrcc1, Zbed3, Zbtb10, Zbtb5, Zc3hav1, Zc4h2, Zdhhc18, Zdhhc23, Zfhx4, Zfp296, Zfp46, Zfp593, Zfp687, Zfp704, Zkscan17, Zmiz2, Zmynd11, ZNF205, ZNF221, ZNF558,
Sp2

Set: GSE153189 2 V 0 INTERFERON GAMMA MOUSE
Study: GSE153189
